Supplemental, PMC6697195 (Tablesupplemental)
Homo sapiens, Enrichr library Table Mining of CRISPR Studies

Study: PMC6697195
Set type: hits from tables of published CRISPR screens

Genes (9):
- ZEB2 (zinc finger E-box binding homeobox 2)
- CCN2 (cellular communication network factor 2)
- ACSL4 (acyl-CoA synthetase long chain family member 4)
- GAPDH (glyceraldehyde-3-phosphate dehydrogenase)
- NF2 (NF2, moesin-ezrin-radixin like (MERLIN) tumor suppressor)
- CCN1 (cellular communication network factor 1)
- TFRC (transferrin receptor)
- ZEB1 (zinc finger E-box binding homeobox 1)
- TWIST1 (twist family bHLH transcription factor 1)
